Gene set: Cfim25 Links Polyadenylation Tumour GSE42420 1
Species: Homo sapiens
Database: Enrichr library RNAseq Automatic GEO Signatures Human
Study: GSE42420
Set type: genes differentially expressed between conditions of a GEO RNA-seq study

Up-regulated or higher (250):
P3H1, LNPEP, TMEM64, RP1-179P9.3, KCNU1, DNAJB11, HSPA13, CDH5, TMCO1, B4GALT1, MSANTD2, STXBP5, ALPP, PLAC8, ATP5MC1P4, SHANK2, CT45A10, CHST2, TRIM6-TRIM34, TFAP2A, KCNAB2, CT45A11P, TMEM171, NHLRC3, ABCC2,
ATF1, IMPA1P1, SLC27A2, GPR37, BMP6, PTGS2, ETV5, SLC16A6, KLF17, TMC7, GDPD5, PDK3, DCAF4L1, QSOX2, RGPD8, KRT17, PIGN, SERPINB5, DRG1, AC007041.2, KRT16P1, PDE1A, C3, MAP7, SUSD2,
SERPINE2, L1CAM, DSC2, TAF3, NAB1, AC084219.2, ARNT2, TSC22D2, DLAT, HACL1, MAP1A, STC1, EOGT, CLDND1, ERLEC1, RFX7, NRP1, FKBP14, ETV4, TTLL6, TMED7-TICAM2, MAN2A1, NABP1, C5orf47, RYR2,
FBN1, PDZD2, FRRS1, CTD-2331H12.8, GOSR2, BNIP3L, C11orf86, ALPG, TPM4, CD109, H1-2, CSNK1E, SOCS3, NLGN4X, KPNA1, AF011889.5, CEP43, GABRR2, ADGRG6, SLC30A5, FST, FAXDC2, MAPK4, SIPA1L2, DGKE,
LEPR, CA5B, IGF2R, HUS1, RIOK3, RBKS, RP11-1035H13.3, SSU72, TMEM230, GCNA, PXYLP1, HELZ, PRDM1, RP11-134E15.2, OSBPL10, ELL2, AL109923.1, ALPI, RAPSN, MFSD12, DERL1, IL11, ARHGAP30, TENT5C, ITFG1,
NME4, AREG, UBXN6, PKDCC, SOX9, FNDC3B, SBDS, CGA, PTPRJ, ARL17B, P4HA1, C4BPA, ERCC6, PTGFRN, B4GALT5, GPR155, SAT1, TMEM236, WBP1L, ROR1, IGFBP3, MAFF, UGCG, IGSF10, SLCO4A1,
DPYD, RP11-49K24.6, SLC1A1, IER3, SH3RF3, GPC5, EGR1, SNAPC3, HMGCR, PLPBP, ADAMTS1, RP5-1052I5.2, NPY4R, RBMS1, DHFRP1, FHIP2A, JUNB, CD46, STIMATE-MUSTN1, GALNT2, ARL8B, BZW1P2, SLC38A2, FSTL3, TMTC1,
PAPPA, FYN, LONRF3, ERICH2, TOR1AIP1, BORCS7-ASMT, GHDC, BRAF, TBX19, RECK, SEC24A, RP11-432B6.3, PLCL2, COMMD3-BMI1, XPNPEP3, CPSF6, IL20RB, PLEKHG1, NRCAM, PRTG, CA9, INSL4, GRAMD2B, ZNF831, PHF10,
PHF7, MAP2K6, KPNA3, F3, INPP4B, COL25A1, LOX, PHOSPHO1, FNBP1, HEY1, USP32, TCIM, PTPRM, NYAP2, SPCS2P4, SPDYA, CEMIP, CACNA2D3, MSS51, RP11-449H3.3, CD55, IGFBP1, CPEB4, MED12L, SRD5A3,
ECE1, RFX2, DCBLD2, ASB3, SHC4, PCK1, ISCA1P1, CCDC134, P4HA2, CTH, ANKRD13C-DT, NPPC, ATP8B2, TNFRSF10D, BMP7, DNAJC19P5, PC, THAP10, ZFP91-CNTF, ST3GAL1, LGALS3, FGF12, INSIG1, MTMR12, RP5-1022E24.6

Down-regulated or lower (250):
AAMP, ABCC3, ABRACL, ACAA1, ACAT2, ACP2, AKR1C1, AKR1C2, AKR1C3, AL589743.1, ALDH16A1, AMACR, ANGEL2, AOC2, API5, APOBEC3B, ARMC6, AS3MT, ASRGL1, BAG5, BCKDHB, BRI3BP, C1RL, C5orf15, C9orf40,
CBR1, CC2D1A, CCDC125, CCNE1, CCNG1, CDC25A, CDC6, CDCA4, CEBPZOS, CECR7, CH507-9B2.9, CHAF1B, CICP14, CIRBP, CNDP2, CNTNAP3B, COA5, COL4A4, COQ7, CPOX, CPTP, CTC-448F2.6, CTDSPL, CTPS1, DCAF16,
DDX39B, DHFR, DIMT1, DMAC1, DMAC2L, DNAJC9, DOK1, DRAM1, DSTN, DTD2, DUSP2, DYNLL2, EIF2B1, ELOVL5, ENHO, ENO3, EPPK1, EXO1, FAM234A, FEZ2, FNBP1L, FUBP1, GABARAPL2, GAMT, GDA,
GET1, GJC1, GNPNAT1, GP1BA, GSTA4, H2AZ2, H3-3B, HAPSTR1, HERC2P9, HMGN2, HNRNPA0, HNRNPA1, HNRNPA1L3, HNRNPLL, HSDL1, HYAL3, ID2, ID3, IDH1, IDH3A, ILF3, INAVA, ISCA1, ISOC1, KCNIP4,
KCTD15, KIAA1143, KLHL22, KLHL36, KLHL42, KLHL9, KPNB1, KRAS, LAMA4, LANCL1, LEPROT, LIG1, LRRC24, MAGEF1, MAMDC4, MAP2, MARCKSL1, MCM3, MDM4, MGAT4B, MMP7, MPLKIP, MRM1, MRPS12, MRPS16,
MRPS17, MRPS35, MTCH2, MYCBP, NISCH, NOTUM, NR2C2AP, NREP, NUDT16, NUDT21, NUDT3, ODC1, OPA3, OTUD1, PABIR2, PAICS, PALM3, PCNA, PCNP, PDK1, PEBP1, PET117, PEX5, PFN2, PIGW,
PIGZ, PLPP6, PMS2CL, PNMA1, POLA1, PPCS, PPIF, PPL, PRMT6, PRSS16, PRXL2B, PSD4, PSG4, PSPC1, PTGR3, PYURF, RAC1, RAD51D, RASL10B, RBBP4, RBM8A, RBMXL1, RDH10, RFC3, RMI2,
RNF182, RNMT, RP11-62J1.3, RP11-73M18.2, RPRD1A, RPS6KA4, RRM2, SAP30L, SCAMP4, SFT2D2, SFXN2, SIVA1, SKAP2, SKP2, SLC25A13, SLC26A2, SLC35E2B, SLC35G1, SLC5A6, SMARCE1, SPATA20, SPATA31H1, SPIN2B, SPIN3, SPIN4,
SRP9, SRSF1, SRSF2, SRSF6, STRADB, STX7, SYNJ2, TAF9, TAF9B, TATDN2, TAX1BP3, TDG, TFCP2L1, THOC6, THOP1, TIMCC, TIMM23B, TMEM140, TMEM14B, TMEM243, TMEM250, TMEM38A, TMPO, TOMM20, TOMM40,
TOMM5, TP53I3, TPD52, TRIM13, TRIM66, TSPYL1, TSPYL4, TTC27, UBFD1, UBP1, UBQLN4, UBR7, UCK2, UGDH, UHRF1, VPS33A, YJEFN3, YWHAB, ZBED10P, ZDHHC11, ZDHHC23, ZMYND19, ZNF320, ZNF511-PRAP1, ZSCAN31
